# NFE2L2 KO MOUSE GSE18344 CREEDSID GENE 963

Organism: Mus musculus
Source: Enrichr library TF Perturbations Followed by Expression
Set type: genes differentially expressed after knockdown, knockout, mutation or overexpression of the named gene
Resource: http://www.ncbi.nlm.nih.gov/geo/

Up-regulated or higher (80):
Rbm45, SAA3P, Tdrkh, Kantr, Adamdec1, Gpr35, Tlr1, Mybpc3, Mmp13, Itgbl1, Ccdc122, Smpdl3b, Cdk5rap1, Armcx5, Dhdh, Gemin6, Fat3, Mpp4, Adamts15, Bex1, Adamts20, Cst8, Arsj, Tbc1d32, Mctp2,
Igsf6, Tecrl, Ninl, Taf5, Fmo5, Calcb, Rbm46, Hoxa7, Angptl1, Alg13, Cr1l, Ttc6, Klhl14, Ttpa, Dcaf17, Gpr34, Zbtb39, Ahnak2, Tshz3, Shox2, Vnn1, Abi2, Usp53, Grp, Clec1b,
Slc22a3, Il15, Hsd3b2, Zranb3, Exd1, Mapk10, Pln, Kcne4, Gdpd3, Ehd4, Mal2, Ftx, Plscr2, Ywhaz, Aasdh, Fhod3, Omd, Il1b, Cwc27, Ctse, Ect2, S100a9, Tshb, Prdm8, Pwwp3b,
Shisa2, Veph1, Nrn1, Gmnn, Frem1

Down-regulated or lower (373):
A4galt, Loricrin, Abca2, Abcb8, Abcc3, Acads, Ackr2, Ackr5, Acot7, Acsm1, Ada, Adam15, Adamtsl5, Adgrg1, Adi1, Adig, Agpat1, Akt1s1, Alpl, Aox1, Apba3, Aplnr, Apoc1, Arf5, Arhgdia,
Arhgdig, Arhgef2, Arl8a, Arpc4, Asprv1, Atf6b, Atp2a3, Atp6v0a1, B3gnt3, Bcam, Bckdha, Blvrb, Bpifa1, Bpifb1, Bpnt1, Brf2, Bsg, Bst2, Btg2, C1qc, C5ar1, Cabin1, Cacna1s, Cant1, Capn1,
Cavin1, Ccar2, Ccdc85b, Cd37, Cd7, Cd79a, Cd8b1, Cd99, Cdc34, Cebpb, Cenpb, Cfd, Chpf, Cidec, Cirbp, Ckb, Ckm, Cldn3, Cln6, Clstn1, Cnfn, Cnpy3, Coq8b, Cox4i2, Coxfa4,
Coxfa4l2, Cpt1b, Crct1, Crlf1, Csk, Csrp1, Ctsd, Ctxn1, Ctxn3, Cwc22, Cyp1a1, Ddt, Dedd2, DEFB104A, Dgat2, Dll1, Dmkn, Dnal4, Dolpp1, Dph7, Dync1li1, Echs1, Eef1a2, Ehmt2, Eif4g1,
Elf3, Ephb4, Etv5, Exosc5, Fads2, Fam110a, Fam25a, Fam98c, Fastk, Fetub, Ffar4, Fkbp8, Flnc, Fos, Foxf1, Foxj1, Fxr2, Fzr1, G6pc3, Gatd1, Gatm, Gchfr, Gdf15, Gem, Ggcx,
Ghdc, Gipc1, Git1, Gja5, Glp1r, Gm2a, Gna12, Gnb2, Gpc3, Gpc5, Gpld1, Gpr137, Gpx2, Gsta3, Gstm1, Gstm2, Gsr, Gys1, H3c2, Hes6, Hint2, Hipk3, Hmox1, Hnrnpl, Hras,
Hspa1a, Hspa1b, Hspb1, Hspb2, Hspb7, Hsph1, Ier2, Igfbp2, Ighg3, Ilf2, Itga3, Itgb6, Josd2, Jpt2, Junb, Keap1, Khdrbs3, Khsrp, Krt13, Krt15, Krt4, Krt79, Krtdap, Lce1d, Lce3a,
Lce3c, Ldb1, Lfng, Lgals3bp, Lgals7, Liph, Lrg1, Lrp5, Lsm2, Ltbp4, Ltc4s, Ly6d, Lypd2, Macrod1, Maff, Man2b2, Map1lc3a, Map4k2, Mapk13, Mapre3, Marco, Mccc2, Mcrip2, Mgst3, Mir1199,
Mknk2, Mlf2, Mllt1, Mrc2, Mrgprf, Mt3, Mt4, Mta2, Mustn1, Mvb12a, Mvd, Myh8, Myot, Nabp2, Narf, Ncln, Neb, Net1, Nfe2l2, Nfic, Nfil3, Nkx2-1, Nnat, Nptx1, Nqo1,
Olfml2a, Olfml2b, Orai2, Orm1, Osgin1, Osr1, Otub1, P4ha1, Parvg, Pcp4l1, Pdia4, Pecam1, Pef1, Pex5, Pfn1, Pgls, Phgdh, Pi4kb, Pianp, Pip4k2c, Pkm, Pla2g15, Pla2g4b, Plaur, Pld3,
Plekhj1, Plet1, Plin3, Plk3, Podxl2, Pon1, Ppp1r35, Ppp1r37, Ppp2r5b, Ppp4c, Ppp6r1, Prdx6, Prkci, Psmb2, Psmc3ip, Pstpip1, Pth1r, Ptk7, Ptms, R3hdm4, Rab1b, Rac3, Rapgef1, Rara, Rarg,
Rasip1, Rassf3, Rcc2, Reg3g, Retn, Rgl3, Zfp36, Rnf5, Rprml, RPS4XP3, Rrp9, Rsl24d1, Rsph9, S100a1, Saxo4, Scamp4, Scgb3a1, Sdc4, Sdf2l1, Selenow, Septin9, Serpinh1, Sgpl1, Sgsm2, Sgta,
Sh3glb2, Shc1, SIGLEC5, Sinhcaf, Sirpa, Slc23a2, Slc25a1, Slc25a10, Slc27a1, Slc2a4, Slc35c1, Slc39a2, Slc5a12, Sncg, Sod3, Sorbs3, Sp3, Spdyaos, Spint2, Spr, Sprr3, Sptssb, Sqstm1, Ssbp4, St3gal4,
Stat5b, Stip1, Stk25, Stom, Sytl1, Tacstd2, Tapbp, Me1, Tcf3, Tfec, Tgm1, Thbs1, Thrsp, Tinagl1, Tle5, Tm7sf2, Tmem154, Tmem238, Tmem38a, Tmem45a, Tmem45b, Tmem59l, Tnnc2, Tnnt3, Tnpo2,
Togaram2, Tollip, Tomm40, Trim16, Trim8, Tspan15, Tspan5, Tubb4a, Txndc5, Txnrd1, Ubtf, Ucp1, Usf1, Usp21, Usp22, Wdr1, Wdr83os, Xrn1, Ykt6, Ywhag, Zbtb45, Zcchc3, Zdhhc1

Study: GSE18344
